CRCGN014_HEPG2_3H:O23
Homo sapiens, Harmonizome dataset Carcinogenome Chemical Perturbation Carcinogenicity Signatures

TCDD-dioxin 0.01 um perturbation at 3 h in HEPG2 (Carcinogenome)

Set type: small molecule perturbation
Association: gene-small molecule perturbation associations by differential expression of gene following small molecule perturbation
Measurement: gene expression by L1000 assay

Increased expression (28):
- ANO1 (anoctamin 1)
- GSTZ1 (glutathione S-transferase zeta 1)
- GNAI1 (G protein subunit alpha i1)
- DIPK1A (divergent protein kinase domain 1A)
- STIMATE (STIM activating enhancer)
- E2F2 (E2F transcription factor 2)
- RAP1GAP (RAP1 GTPase activating protein)
- INPP4B (inositol polyphosphate-4-phosphatase type II B)
- LOC122526780 (uncharacterized LOC122526780)
- CCDC86 (coiled-coil domain containing 86)
- P4HTM (prolyl 4-hydroxylase, transmembrane)
- MNAT1 (MNAT1 component of CDK activating kinase)
- SORBS3 (sorbin and SH3 domain containing 3)
- NR1H2 (nuclear receptor subfamily 1 group H member 2)
- SYNGAP1 (synaptic Ras GTPase activating protein 1)
- ABCC5 (ATP binding cassette subfamily C member 5)
- TIAM1 (TIAM Rac1 associated GEF 1)
- SAA2 (serum amyloid A2)
- SLC25A46 (solute carrier family 25 member 46)
- CDC25B (cell division cycle 25B)
- C2CD2 (C2 calcium dependent domain containing 2)
- NPDC1 (neural proliferation, differentiation and control 1)
- ADRB2 (adrenoceptor beta 2)
- ANG (angiogenin)
- CSK (C-terminal Src kinase)
- CDK6 (cyclin dependent kinase 6)
- TIPARP (TCDD inducible poly(ADP-ribose) polymerase)
- CPSF7 (cleavage and polyadenylation specific factor 7)

Decreased expression (13):
- LDHD (lactate dehydrogenase D)
- PCNA (proliferating cell nuclear antigen)
- GNAS (GNAS complex locus)
- BPHL (biphenyl hydrolase like)
- ST6GALNAC2 (ST6 N-acetylgalactosaminide alpha-2,6-sialyltransferase 2)
- CCNB2 (cyclin B2)
- CD320 (CD320 molecule)
- NRIP1 (nuclear receptor interacting protein 1)
- DNAJC15 (DnaJ heat shock protein family (Hsp40) member C15)
- SLC25A13 (solute carrier family 25 member 13)
- HERPUD1 (homocysteine inducible ER protein with ubiquitin like domain 1)
- HSPA8 (heat shock protein family A (Hsp70) member 8)
- CCNB1 (cyclin B1)
